Organism: Homo sapiens
Source: Harmonizome dataset LINCS L1000 CMAP Signatures of Differentially Expressed Genes for Small Molecules
Set type: small molecule perturbation
Association: gene-small molecule associations by differential expression of gene following small molecule perturbation
Measurement: gene expression by L1000 assay

Increased expression (108):
1060P11.3 ABLIM1 ACKR3 AHNAK2 AKR1C1 AKR1C2 ASPN ASS1 ATF3 BCL6 BID C1orf116 C1R C1RL C1S C3 CAPN1 CD14 CD163 CDH1 CFB CITED2 CLDN7 CRYAB CSTA
CYFIP2 DCN DDR1 DEPP1 EFNA1 ELF3 EPHX1 EXPH5 F13A1 FBLN1 FKBP1B FOXO3 FXYD3 GCNT3 GOLGA8B GULP1 H1-2 HOXB6 HPGD HSPB1 ID1 IFNGR1 ITGB2 KRT19 KRT5
LAMP3 LAPTM4B LIPA MAN2B1 MAOA MEIS1 MEOX2 MFAP5 MSLN MTUS1 MUC1 MUC4 MYCL MYL9 NFIL3 NUPR1 OSR2 PAN2 PDGFD PDZD2 PDZK1IP1 PENK PPL PRDX2 PRKAG2
RARRES1 RARRES2 ROBO1 S100A14 S100A8 S100A9 SCNN1A SELENBP1 SERPINF1 SH3BGRL SLC16A7 SLC38A2 SLC6A8 SLPI SNX13 SOD2 SPINT1 SPRR1B STEAP3 SYBU TACC2 TAGLN TCEAL4 TFRC TIMP3
TMOD1 TNS1 TP53I3 TPM1 TPM2 TRIM29 TSC22D3 WDR7

Decreased expression (54):
- AIM2 (absent in melanoma 2)
- ALDH1A2 (aldehyde dehydrogenase 1 family member A2)
- BASP1 (brain abundant membrane attached signal protein 1)
- BMP2 (bone morphogenetic protein 2)
- CLEC2B (C-type lectin domain family 2 member B)
- COTL1 (coactosin like F-actin binding protein 1)
- CSE1L (chromosome segregation 1 like)
- DUSP4 (dual specificity phosphatase 4)
- DUSP6 (dual specificity phosphatase 6)
- ECI2 (enoyl-CoA delta isomerase 2)
- EFHD2 (EF-hand domain family member D2)
- EGR1 (early growth response 1)
- EGR3 (early growth response 3)
- EIF5A (eukaryotic translation initiation factor 5A)
- ETV1 (ETS variant transcription factor 1)
- ETV5 (ETS variant transcription factor 5)
- FOSL1 (FOS like 1, AP-1 transcription factor subunit)
- GBP1 (guanylate binding protein 1)
- GEM (GTP binding protein overexpressed in skeletal muscle)
- GNG11 (G protein subunit gamma 11)
- HAS2 (hyaluronan synthase 2)
- HHEX (hematopoietically expressed homeobox)
- HMGA1 (high mobility group AT-hook 1)
- HMGA2 (high mobility group AT-hook 2)
- IER3 (immediate early response 3)
- IGF2BP3 (insulin like growth factor 2 mRNA binding protein 3)
- IGFBP1 (insulin like growth factor binding protein 1)
- IGFBP4 (insulin like growth factor binding protein 4)
- MAPKAPK3 (MAPK activated protein kinase 3)
- MRPS2 (mitochondrial ribosomal protein S2)
- NAV3 (neuron navigator 3)
- NT5E (5'-nucleotidase ecto)
- NTRK2 (neurotrophic receptor tyrosine kinase 2)
- PHLDA1 (pleckstrin homology like domain family A member 1)
- PHLDA2 (pleckstrin homology like domain family A member 2)
- PPARD (peroxisome proliferator activated receptor delta)
- PTN (pleiotrophin)
- SATB1 (SATB homeobox 1)
- SCGB2A2 (secretoglobin family 2A member 2)
- SERPINE2 (serpin family E member 2)
- SET (SET nuclear proto-oncogene)
- SLC25A13 (solute carrier family 25 member 13)
- SLCO4A1 (solute carrier organic anion transporter family member 4A1)
- SMAD3 (SMAD family member 3)
- SPRY2 (sprouty RTK signaling antagonist 2)
- STX1A (syntaxin 1A)
- SYNJ2 (synaptojanin 2)
- TBC1D4 (TBC1 domain family member 4)
- TFF1 (trefoil factor 1)
- TFF3 (trefoil factor 3)
- TMEM158 (transmembrane protein 158)
- VIM (vimentin)
- WARS1 (tryptophanyl-tRNA synthetase 1)
- WWTR1 (WW domain containing transcription regulator 1)

Set: BRD-K41895714_AS-605240_MCF10A_24_h_0.04_um
